FOXP3 KNOCKIN MOUSE GSE2389 CREEDSID GENE 2950 DOWN
Mus musculus (genes given as human orthologs), ChEA3 benchmark signatures

Content: genes that go down after a single transcription factor is knocked out, knocked down or overexpressed (GEO study)

Genes (205):
ACP5, ACSL5, ALDOA, ALS2CL, ANP32E, APPL2, ARL4C, ATP5PB, BCCIP, BTLA, C1QBP, CACYBP, CBFB, CCND2, CCNL1, CCR7, CCT2, CCT5, CCT6A, CCT7, CCT8, CD52, CD74, CDK2AP1, CHCHD2,
CHORDC1, CTNNBL1, CXCR6, CYC1, CYCS, DAPL1, DDX39A, DDX3X, DENND2D, DGKA, DHX15, DKC1, DNAJA1, EEF1B2, EIF2S1, EIF2S2, EIF3A, EIF3G, EIF3I, EIF5, EIF5A, EMB, EMG1, ENC1, ERO1A,
EVI2B, EXOSC7, FAM78A, FAU, FBL, GAR1, GCSH, GMFG, GNL2, GNL3, GRAMD1A, GTF2I, HDAC2, HMGN1, HNRNPA1, HSDL1, HSP90AA1, HSPA1A, HSPA1B, HSPA5, HSPA8, HSPA9, HSPD1, HSPE1, HSPH1,
ICAM2, ID2, IER2, IFNG, IGFBP4, IGLC2, IKZF1, IL18R1, IL21, IL7R, ITM2A, JCHAIN, JUN, LAT, LEF1, LTV1, LYAR, MARS1, MCM5, METTL9, MORF4L2, MYLIP, NARS1, NDUFB5, NME1,
NME2, NOLC1, NOP10, NOP56, NOP58, NPM1, NR1I4, NUCLEOLIN, NUDC, ODC1, P4HB, PAICS, PCNA, PDE3B, PEBP1, PGAM1, POU2AF1, PPA1, PPID, PPM1G, PRPF19, QDPR, RAN, RANBP1, RBMXL1,
RFLNB, RNF167, RNF19A, RPL10, RPL11, RPL12, RPL13A, RPL14, RPL18, RPL18A, RPL21, RPL22L1, RPL23, RPL28, RPL3, RPL35, RPL35A, RPL36, RPL36AL, RPL37A, RPL38, RPL41, RPL6, RPL7A, RPL8,
RPL9, RPLP0, RPLP2, RPS12, RPS13, RPS17, RPS19, RPS21, RPS24, RPS25, RPS26, RPS5, RPS8, RRP15, RRS1, RSL1D1, SATB1, SELENOP, SERBP1, SET, SGK1, SLC20A1, SNHG1, SNHG8, SNORD47,
SNRPA1, SNRPB, SNRPE, SNRPG, SPTSSA, SRM, SRSF7, STT3B, TCF7, TCP1, TDRP, TGFBR2, TGFBR3, THY1, TIMM23, TIPIN, TMEM176B, TMEM71, TMEM9B, TOMM20, TSR1, TTC13, TUBA1A, TUBA4A, UBA52,
UBE2D3, UBE2E1, UCHL3, UTP20, YBX1
